# EMF-BCA1-60

Organism: Homo sapiens
Source: Enrichr library LINCS L1000 Chem Pert Consensus Sigs
Set type: genes differentially expressed after treatment with a drug or compound
Resource: https://maayanlab.cloud/sigcom-lincs/#/Download

Up-regulated or higher (249):
HOXB2, INHBB, COMMD8, PLPP1, ANK3, PID1, SORL1, FKBP11, PCP4, CX3CR1, ATP8A1, METRN, NELL2, HEY2, TAGLN2, CSRP1, ALDH3A2, MYH11, SRC, S100P, MAGEA6, HOXA10, MAGEA12, PNMA1, SPA17,
ASCL1, THYN1, RXRA, CUEDC1, NPM3, KCTD12, GPR183, NUDT11, NOTCH3, GFAP, TUBB2B, DHDDS, TMC5, NLGN4X, PLEKHB1, RGS10, BTNL8, PTX3, AIMP2, KCNMB1, SLC15A2, FEZ1, SATB2, SLIT2, TRAPPC4,
COLEC12, PDE4D, STAT4, ESR1, GATM, CAP2, TSPAN5, EDNRB, LETM1, KCND3, BAALC, LPCAT1, TREM1, TLR4, CDO1, PTN, KIAA0753, IMPDH2, STK26, CD14, RCN1, TIMM8B, CRIP1, HPGD, GOLT1B,
ANXA1, EMX2, SPON1, VCAN, CTDSPL, JPT1, FCGBP, HAMP, HOXB6, HLA-DQA1, BOP1, PDE4A, C3AR1, ADO, MRPL16, TMX2, NFATC3, PLPP3, CCDC86, LDB2, ID3, ACD, CPVL, TIMM9, ABCG2,
NUP85, ABCC3, PPID, SPOCK1, MAL, SSX1, SLC25A37, DPAGT1, CHEK1, TUBB2A, CAMKK2, CCR1, PDP1, RECQL, IGF1, HOXB7, KRT7, PFKP, NRN1, BIN1, RIOX2, STYXL1, ENC1, AHNAK, PELO,
GAS2L1, NQO1, CPD, OSR2, AOPEP, AKAP1, BAG2, TMEM126B, CALB1, EIF5A, IGFBP4, HS3ST1, TMEM223, FAM107A, HNMT, PLN, ATF4, PYCR1, UCHL1, PPP1R14B, PUS3, CRK, SPATA20, MAGEA3, SLC3A2,
ADRB2, PTMS, SCO2, PACSIN3, SCN3A, CDC42EP3, SYT17, PGAM1, EPHX1, CIAO3, CD8A, STEAP1, ID4, CYP1B1, KIF5C, PLP1, DPP6, NRCAM, NAMPT, PUF60, FCN1, ACP6, COG2, PRPF19, FLNC,
ADAMTS5, AQP4, MSMB, PRPF4, ID1, FAM110B, FKBP2, MRPL24, SOHLH2, SF3B4, ADORA2B, BASP1, CFD, PAK1, MAPK13, CPSF1, PMP2, FUT9, SEMA4C, MRPL58, SLC7A11, ZIC1, CD302, LEF1, ANXA6,
CHL1, TBL1X, GULP1, BAD, ADH5, SYT1, MRTFB, CLNS1A, AGR2, ENTPD1, TXNIP, DES, FLNA, SALL1, NSMF, HGD, RAB25, GPR37, ALDH3B1, NKX2-1, NOP14, AASDHPPT, CLDN8, EAPP, CNDP2,
NCOR2, AIF1, PTPRZ1, SLIT1, GPM6A, ARHGAP6, MAN1C1, GOLM1, FOXG1, RAMP1, BATF3, MID1, LPP, MDK, ANXA5, CCN3, RHOF, F12, SLC75A1, SRPX, CARM1, SYNGR3, TXNDC9, ZNF586

Down-regulated or lower (248):
BTBD3, DAB2, TACSTD2, MSMO1, TMEM97, DDX5, IFITM1, EGFL6, SLCO3A1, DBI, RGS13, HMG20B, ADD3, DUSP1, DHCR24, TMT1A, DLG1, ZNF165, SERINC1, NUPR1, MYO6, GABRE, LGALS3BP, PALMD, BAZ2B,
PXDN, ACAT2, KRT14, JUP, LXN, CXCL1, CD40, CXCL14, IVNS1ABP, CHMP6, UPF3A, HMGN3, EPYC, TRIM22, TM4SF1, JUNB, CX3CL1, GOLGA8H, TMEM45A, NR4A2, CCL20, AVL9, TBX3, IFITM3, CDKN2A,
HLA-C, LSS, ECM1, LSM5, SRPK1, CDV3, HMGCR, KCNK3, GDF15, ALDOC, DMBT1, GCH1, MMP10, BEX4, GSTA1, HNRNPH1, ANKS1A, ACTR2, NSDHL, PI3, CEACAM1, GJA1, MAGED2, ABLIM1, SOCS1,
AUTS2, FDFT1, ATP9A, CKS2, CXCL13, MMP11, CLU, RAB29, TFRC, SLC39A6, HLA-F, ALB, DEFB4A, DLK1, ODAM, YPEL5, IGFBP2, MAST4, MOAP1, SQSTM1, CCNG1, MICA, ZDHHC6, PHTF2, ASAP2,
BACE2, MAP7, PSMB9, BST2, ASS1, HECA, PPL, TFF1, MN1, KLK6, CCNB2, DNAJA1, SCGB1D2, IDI1, CLIC4, CDH1, CADM1, TRIB3, TM7SF2, PCNA, LPIN1, HS3ST3A1, FDPS, SGPP1, EPHA2,
PRKCI, AGTR1, STK39, EHD3, TAP1, CPB1, HSD17B7, KLK10, LYZ, ERG28, ELF5, KLK8, TBC1D9, SOD2, QPRT, SCD, TRIB2, SPRR3, HMGCS1, CELSR2, KANK1, C3, SGK1, MAB21L2, MINPP1,
MMP3, FAS, CXCL11, ADAM12, CFB, RARRES1, NEU1, AZGP1, FABP4, MAP4K4, FZD6, LCN2, COQ8A, LDLR, SPP1, KLK5, GRN, LGR5, MMP12, GALNT1, KRT17, CXCL9, C1S, PRKAR2B, PDZK1IP1,
IL1RN, DNM1L, RAD21, SQLE, NR4A1, SLC6A15, DRAM1, CPE, PDZD2, TGM1, GPNMB, RYBP, PKP1, CRCT1, CTSV, CCL19, FOSB, UGT2B28, GPATCH8, ALDOA, HSPH1, PTHLH, RSAD2, NDUFC1, FASN,
RPS27L, SH3BGRL, LGALS2, ITM2A, CD55, CYP51A1, DHCR7, SH3YL1, SELE, SCGB2A2, IFI27, TRIM29, APOL1, DHRS2, VCAM1, ADAMTS1, PLCB4, COBLL1, ITSN2, VWF, CSTA, ELOVL5, NPC1, KLK7, LAMP3,
CRISP3, HLA-G, SLC6A14, GAS1, SFRP1, LUM, MFSD1, KRT23, C1RL, RABEP2, INSIG1, CHI3L1, EBP, CRABP2, PLAT, MMP9, EHF, HLA-B, CYP3A7, RARRES2, ROBO1, SERPINA3, LOXL2
